# SLC39A6

Organism: Homo sapiens
Source: CM4AI KOLF21J CRISPRi Gene Perturbation Atlas, Harmonizome

Up-regulated genes (216):
ABCC12 ABTB3 ACCSL ADAM7 ADGRE1 ADRA2A ADRB1 AIDA ANKRD30A ANKS6 ANXA10 AP1G2 APOA2 APOH ARHGEF15 ARPC4 AWAT1 BEST3 BIN2 BTN3A1 C11orf96 C16orf96 C1orf162 C8orf48 C9orf43
CACNG3 CALHM1 CARD6 CARD9 CASQ1 CBLIF CCDC170 CCDC89 CCN5 CD274 CD3E CD79A CD8A CELF3 CEP295NL CFAP20DC CHI3L2 CHTF18 CLGN CNR2 COL8A2 COL9A1 COPZ2 CORO1A COX7B2
CPLX4 CRX CTAGE15 CXCR4 CYP2C9 CYP2E1 CYP4A11 DLL4 DMXL2 DNMT3A DRC5 DUSP8 DYDC1 ENG EPHX4 EPOP EREG ERICH3 FADS3 FBXO47 FHL1 FNDC1 GALNT10 GBP1 GJA4
GPATCH2L GPN3 GRK2 GRXCR1 H3-5 H4C14 H4C15 HAPLN1 HBM HES7 HMGCS2 HRG IAPP IFITM10 IFT56 IGFL3 IL18R1 IL21R IL4 IRX1 ITGA10 ITGAL KCNC2 KCNE4 KCNK9
KHDC1L KIAA1210 KLF2 LCN10 LEP LOC124906892 LORICRIN LRG1 LRRC10B LRRC70 LRRN4CL LTB4R2 LURAP1L MAGEA12 MCHR1 MED28 MMRN1 MOBP MPP4 MR1 MS4A13 MS4A14 MSRB1 MUC20 MYO1G
NCR1 NGB NHERF4 NHLRC4 NLRP3 NOG NOTUM OR2L2 OR56B2 OR5P3 OTUD6A PAK5 PCDHB11 PCDHGA2 PFKM PHF11 PI4K2A PITPNA PITX3 PJVK PLN PNMA6E POLR2L POU3F3 PPP2CA
PRDM15 PRR29 PSAT1 PVRIG RBBP8NL RBM24 RBM27 RCL1 REELD1 RERGL RGS8 RHOT1 RIPPLY2 RNASE11 RSPH10B S100A14 SAMD5 SCARA5 SCRT2 SELENOM SERPINA12 SERPINB3 SFRP2 SLC6A1 SLCO3A1
SMLR1 SNAPC4 SORBS2 SOX18 SPATA31H1 SPDYC SPRED1 SPRR2A SSMEM1 SV2A SYMPK TAS2R10 TAS2R8 TBXT TCN2 THBD TIMMDC1 TLR8 TM7SF2 TMEM175 TMEM40 TNFSF10 TOMM20L TRIM31 TRPV6
TUBB8B TXNRD1 UBALD2 UBXN7 UCHL3 ULBP1 UNC93A UPF1 VAPA VWA7 WDFY4 ZHX1 ZNF132 ZNF256 ZNF366 ZSCAN4
